Set: Ahr Directs Braf Metastastic GSE104869 5
Species: Homo sapiens
Database: Enrichr library RNAseq Automatic GEO Signatures Human
Study: GSE104869
Set type: genes differentially expressed between conditions of a GEO RNA-seq study

Up-regulated or higher (250):
AARS1, ABHD4, AC007325.4, AC007326.1, AC127070.1, ACAA1, ACAD10, ACADS, ACADVL, ACO2, ACSF2, ACSS2, ADD2, ADGRF5, ALDH2, AMOTL2, ANKRD13C-DT, ANKUB1, AP5Z1, APOBEC3B, APOE, ARHGEF2, ARSA, ASNS, ASNSP1,
ASRGL1, ATF3, ATG2A, ATP10D, ATP6AP1, BAIAP2, BBS1, BCAN, BLVRB, BMF, BRPF3, CACFD1, CBY1, CCDC92, CCS, CD82, CDKN2B, CEBPG, CFAP61, CHAC1, CHPF, CLU, CNTFR, CSRNP2, CTH,
CTSD, CTSF, CXCL12, CYB561A3, CYP19A1, CYP3A7, DDIT3, DNAJB4, DNAL4, EEIG1, EPAS1, EPHX1, ERRFI1, EVI5L, FAM234A, FAM53C, FLRT3, FN3K, FOXC1, FSTL3, FTH1, FTL, FUT3, GAA, GADD45A,
GBA1, GCC1, GPANK1, GRN, GSTA4, GSTK1, H1-2, H2AC11, H2AC6, H2BC21, H2BC5, H4C14, H4C15, H4C8, HAO2, HAP1, HELZ2, HEXIM1, HKDC1, HLA-A, HLA-E, HMGCL, HMGCS2, HMOX1, HOGA1,
HRK, ID2, IFRD1, INHBE, INPP1, IPO13, IRF4, ITGAX, ITK, JDP2, JUND, JUP, KCNJ13, KDM4A, KIAA0513, KLHDC8B, KRCC1, LARP6, LDHD, LPIN1, LRRC39, MAF, MAFB, MAP1A, MAP7,
MAP7D2, MEPCE, MIB2, MICAL1, MR1, MT-CO1, MTHFR, MTRNR2L1, MTRNR2L10, MTRNR2L11, MTRNR2L12, MTRNR2L4, MTRNR2L6, MTRNR2L8, MVP, MXD4, MYLK, NATD1, NECAB3, NEK9, NEU1, NFKBIA, NMNAT1, NR1H3, NUPR1,
ODC1, OGDH, OSGIN1, PCK2, PCSK1N, PIGZ, PIK3IP1, PIK3R3, PINK1, PLD3, PLEKHA4, PLEKHH3, PLPP1, PLPPR2, PNMA1, PNMA6A, POPDC1, POPDC3, POR, PPDPF, PRNP, PRUNE2, PSPH, PTGDS, PTK2B,
PYGB, QPRT, RASD2, RECQL5, RELB, RETSAT, RGS3, RNASEL, RP11-777B9.5, SDC4, SDSL, SELENOP, SERPINA1, SERPINF1, SERPINH1, SERPINI1, SERTAD1, SESN2, SIAE, SLAMF7, SLC25A16, SLC2A10, SLC30A1, SLC3A2, SLC7A4,
SLC9A1, SLFN5, SPATS1, SQSTM1, ST3GAL3, ST6GALNAC2, STAT2, STOX1, STX5, TAF12, TANGO2, TCN2, TECPR2, TFE3, TIMP2, TLCD5, TM7SF2, TMEM265, TMEM54, TMEM86A, TOM1, TOM1L2, TP53, TP53I3, TP53INP2,
TPGS1, TPP1, TRIB3, TRIM63, TRIM68, TSPAN10, TSPYL2, TTLL1, TUBA1A, TUBB2A, TUFT1, UBC, USP11, VASN, VPS39, WDR45, ZBED3, ZER1, ZFYVE1, ZNF358, ZNF385A, ZNF48, ZNF629, ZNF646, ZNF773

Down-regulated or lower (250):
NAP1L1, RPS7, CTNNB1, GHR, GSTO1, TRIM48, RPS27A, ANKRD36C, FARP2, PAICS, IPO5, RPL7, BIRC6, SPRY2, ANKRD39, GGA1, DHX15, PLK1, RANBP1, APOLD1, HSP90B1, POLR3G, ASPM, RUMY2, TAF1D,
C1QBP, CDK2AP1, GCSH, C1QTNF3, ETV1, KTN1, LDHA, LAPTM4B, LAMC1, CENPE, PTMA, LRATD2, DDX21, RP11-673C5.1, NFIB, DNAAF5, ABCE1, MAGEA4, SLC39A10, SMC4, TOP2B, INPP4B, KNTC1, CCNB1, FUS,
HSP90AB1, ACSL3, RPS6KA3, MCM7, LAMB1, NCAPD3, ESPL1, HMCN1, TMC8, ETV4, EPB41L2, DUSP4, HNRNPA3, TOPBP1, TXNDC5, SGO2, NME1, NUF2, HMGB1P5, ST3GAL6, CYB5R2, SRSF1, GJB1, EIF4A1, TSPAN14,
MIMS2, DHX33, GPR161, DCAF13, IL6R, PRDX4, HNRNPA1, XPNPEP1, SPRY4, ADCY3, TERT, KNOP1, CTLA4, RNF145, MYO5A, PA2G4, ETV5, VARS1, CPOX, CIT, CCND1, DLEU1, ARHGAP18, PPA1, VPS13A,
ANKRD36, LONRF2, TNFRSF19, RASSF3, RP11-299H22.3, OPHN1, PIF1, RPSA, NCAPD2, KIF14, XRCC5, IVNS1ABP, THOC2, TCERG1, IQCE, SNRPA1, LDB3, ASCC3, ATIC, SESTD1, GLRX3, AMD1, ATOX1, MFN1, PROS1,
G3BP2, MSH5-SAPCD1, STAG1, HEY1, UTP20, MYC, METTL9, HNRNPA2B1, POLA1, HTN1, PPARGC1B, POLE, CBX3, ZNG1C, HMMR, ZC3H13, EBF3, EIF3E, HMGB1, NBPF8, GOLGA7B, SLIT1, BAHCC1, ANAPC1, DAZAP1,
LRP8, ANP32A, ANK2, SDC3, VGF, MSN, RPS3A, ABI2, RBMX, TTF2, CENPF, RPL17, PNPT1, DUSP6, SLC45A2, RAN, DDX46, TMC6, FN1, NIBAN2, ABCC4, NHP2, CREM, DEK, IPO4,
GNL3, LDLRAD3, ADGRG6, SLC24A5, SH2B3, SEMA4C, SNRPD1, PGAM1, FABP7, PDIA6, HNRNPD, GNG12, RBM3, SLCO5A1, PRKDC, CHL1, SLC24A4, NUP107, YWHAZ, PRR11, SSRP1, LAMA1, U2SURP, PXK, CDK5RAP2,
RPS6, H2AZ1, SNRNP48, FAM20B, SMS, LRRFIP1, NPM1, MIS18BP1, UGCG, BUB1, EIF5A, SKP2, RIF1, BUB1B, RPLP0, IER3, HNRNPH1, CROCC, TOP2A, HSPD1, GNG11, FUBP1, PUM3, ADAM23, RPL5,
NHSL1, MC1R, RPL9P8, GYG2, RUBCNL, INPP5F, QSOX2, SLC6A6, FBL, JAG1, SLC5A4, GK5, RAD18, SLC16A6, IARS2, PRELID2, HMGA2, SHISA2, TRIM51, MRPL3, ATM, SLC8A1, VDAC1, ANKRD27, LRP4
